# CPC006 HCC515 24H-vx-680-10.0

Organism: Homo sapiens
Source: Enrichr library LINCS L1000 Chem Pert
Set type: genes differentially expressed after treatment with a drug or compound
Resource: https://clue.io/

Up-regulated or higher (57):
CD40, BABAM2, ATF5, SMYD3, ABCD3, ATP6V0A1, FCAR, DAXX, CBFA2T2, CIZ1, CYP2D6, BATF, OXCT1, SPATA2, BCL7C, CEP104, NAXD, CIC, TRIM13, EP400, STEAP1B, CHRDL1, TFDP1, HROB, CCL8,
DLGAP1, RPN1, DOCK6, ARHGAP28, CCND2, H2BC4, GTPBP1, PTK2B, ANKRD27, ELF5, GRN, C2orf68, RNMT, XK, ITGB5, GHR, CLTA, DKFZP434A062, AMPD3, ARF6, CA12, RASL12, AMZ2, CLEC4A, TBC1D1,
ABI2, HNRNPH2, GNB5, GPATCH3, ADAP1, PAGR1, AASS

Down-regulated or lower (27):
BRD3OS, DTNA, DIRAS3, NPR2, CDKN2D, TFAP2A, CPOX, ZNF365, CNOT4, REX1BD, KPNB1, GABBR1, CACYBP, AKTIP, CPNE6, DUSP4, FZD1, MACF1, CAD, SMNDC1, LINC00652, BICD2, ABHD17A, H2BC8, FOXD3,
AOX1, IL6ST
